Organism: Homo sapiens
Source: CM4AI KOLF21J CRISPRi Gene Perturbation Atlas, Harmonizome

Up-regulated genes (307):
ACSL1, ACTB, ACTL6B, ADAM33, ADAMTS4, ADAT1, ADGRE5, ADSL, AGBL1, AJAP1, ALAS2, ALDH3B1, ALS2CL, ANKDD1B, ANKFN1, ANKRD31, ANKZF1, ANXA4, APOH, AQP6, ARFGAP2, ARHGAP30, ARHGAP9, ARHGEF6, ARL5C,
ARPP19, ART4, ATOH8, ATP13A4, BAHCC1, BAIAP3, BAK1, BFSP1, BHLHE41, BLNK, BRI3, BTN3A3, C1orf56, C1orf87, C2CD4C, C5AR2, CA7, CACNA1E, CARMIL2, CBLIF, CCDC63, CCL2, CD248, CD300A, CD40,
CDK20, CERKL, CERS3, CFAP299, CHRNB3, CIMAP2, CIMIP2B, CLDN9, COX7A1, CPA2, CREG2, CRHBP, CSAG3, CSMD3, CUL5, CUTA, CXXC1, CYP3A5, DDTL, DDX56, DEF6, DENND2D, DRC5, DRD3, DTNA,
ECE1, EFCAB10, EIF3A, ELFN1, ENDOD1, EPB41L5, ERICH6B, EVA1B, EXTL1, F3, FADS6, FAM13C, FAM167A, FAM217A, FANK1, FGFBP1, FNDC7, FOLR1, FOXP1, FOXP2, FSAF1, FXYD2, FXYD6, FYB2, FZD9,
GABRB3, GABRD, GABRG1, GAPDHS, GFAP, GHRL, GJA4, GJD2, GJD3, GLIPR1, GNG4, GOLGA6L10, GOLGA8T, GPAT2, GPHA2, GPR146, GPR162, GPR180, GPRASP1, H2BC7, H3C1, HEMK1, HEY1, HIVEP1, HLX,
HSPB2, IFI27, IGFBP3, IGFL3, IL13, IL17B, IL23A, IL5RA, INCA1, INHBC, INKA1, ISM1, ITGAD, ITGAL, ITPKA, JOSD2, JSRP1, KCNJ2, KEL, KLHL17, KLHL6, KLK14, LECT2, LENG9, LPAR6,
LPCAT2, LRG1, LRRC3, LRRC55, LRRTM4, LTF, LYPLAL1, MAGI3, MANEAL, MANSC4, MAP2K6, MAPK14, MARCHF5, MCOLN3, MISP3, MLC1, MMP12, MORC1, MPLKIP, MPV17, MRAP, MS4A13, MSANTD4, MSC, MST1,
MX1, MYL12A, MYL5, MYLK, NAT16, NBEAL1, NBPF15, NCCRP1, NOTO, NRG4, NSG2, NTN5, OASL, OR3A2, OR52N2, PADI6, PAG1, PANK3, PCDHA11, PCDHB12, PCDHB16, PCDHB6, PCDHGA12, PCDHGA4, PCDHGB1,
PCP4L1, PDLIM1, PGR, PHIP, PIERCE2, PIK3C2G, PIK3R6, PJVK, PKD1L1, PLA2G4D, PLB1, PLEKHA4, PLK3, PLPPR4, PLSCR2, PNPLA5, PNPT1, PPP1R14C, PRDX1, PROB1, PRRT1, PRSS36, PSKH1, PSORS1C2, PSTK,
PTGES3L, PTGS2, PTP4A1, PXN, RAB13, RAB9B, RAG2, RAP1GAP, RASGRP3, RBP2, RBPJ, RD3, RFX2, RHCG, RNF150, RNF151, RNF38, RPL30, RPL4, RPP30, RPS26, RPS27L, RPS6KB2, RSPH4A, RTL5,
S1PR5, SAXO4, SCARB2, SCN10A, SERPINB12, SH3BP2, SLC14A2, SLC1A3, SLC22A13, SLC35A4, SLC39A4, SLC46A1, SLC6A2, SMIM15, SMIM18, SMIM36, SMOC1, SP100, SPAM1, SPDYE12, SPINK13, SPMIP3, SUSD2, SUSD5, SVOP,
SYCP3, SYNC, TCF4, TFEB, TGFB3, THEM6, TM7SF3, TMC6, TMEM154, TMEM200C, TMEM255A, TMPRSS11D, TNS2, TP53TG5, TRABD2A, TRIM47, TRPV3, TSPAN16, TTR, TWIST1, UPK3B, VSIG1, VSTM2B, VTA1, WNT3A,
ZAN, ZBBX, ZDHHC2, ZNF283, ZNF415, ZNF534, ZNF79

Silenced gene: FARSB
